Organism: Homo sapiens
Source: Harmonizome dataset CMAP Signatures of Differentially Expressed Genes for Small Molecules
Set type: small molecule perturbation
Association: gene-small molecule associations by differential expression of gene following small molecule perturbation
Measurement: gene expression by microarray

Increased expression (100):
ADM TXN GUCY1B1 CCN1 PTGER4 AQP3 SQLE DENND3 HSP90B1 TUFT1 DUSP1 NHERF1 AVPI1 PKP2 RNF24 EPPK1 RAI2 HOXA1 EEF1D BMP6 PCDH9 TWF1 BAMBI ABTB2 TUBB2B
NRXN3 EFNA3 TRAFD1 ADRB2 RAB11FIP1 EZR PGK1 SERPINE1 DNAJC12 MLF1 GLCE KCNAB1 ANKRD12 FABP4 IRS2 SLC30A1 UTP18 MAP2K3 IL1RAP INSIG1 RUNDC3B CXADR PLSCR4 CDKN1A ATP6V0E1
KIF5C AREG CTH SYT11 RGS4 VDAC3 KCNJ2 ST3GAL5 RETREG1 STC1 H1-10 DIPK1A DUSP5 DNAJC6 SERPINI1 SYTL2 TNFSF9 RMC1 RHOB DUSP10 PRPH CCN2 FYN SH3GL3 H1-0
NEAT1 PREPL PLPPR4 GPRC5A BAIAP2 RPAIN ARG2 SYT1 IRF6 RGL1 HBEGF GMCL1 ZFP36 IL11 STOM PRKAR2B CCDC68 DDIT4 SAP30 AGTR1 GMPR PELI1 CDC42EP3 ABCG1 CRISPLD2

Decreased expression (100):
ZNF562 TMED1 PLPP3 GTF2IRD1 ADNP PPP1R9A DAPP1 ACTMAP TSKU PARP2 AP5S1 WDR74 KAT5 PSMD7 KAT6B ZZZ3 MUTYH HIRIP3 KLF11 MLPH EXOSC10 SETD1B RGS19 INHBB RIN2
FST ZNF692 NUP62 NUDT2 TARBP2 FJX1 LANCL2 HMGXB4 STAR VEGFC CLCF1 INTS14 ZNF8 PEX14 CBR3 LHX6 LMNB2 KEAP1 NUPR1 SMAGP PHF11 SNUPN GABPB1 TLCD3A BCAR3
CUL1 ARHGAP19 LMNB1 MMACHC MEPCE HMGA2 PLA2G7 BCL11B NHLRC2 CASD1 RPRD2 CLIP1 PARP4 ZNF33B AKAP8 SNRNP35 ZNF532 TGFB1I1 TRIB3 ITPKB HAS2 TMEM39B LPAR1 NHEJ1 PAGR1
PALMD RBM4B ARSJ LIF KIRREL1 TNFRSF12A UBTF SERPINH1 RCC1L NLRX1 TSSC4 URGCP KCNN4 POLR3E NMI SRSF4 SIM2 CTDSP1 CTCF DEPDC1 LUC7L2 KMT5B SLC14A1 INPP5E FOXA1

Gene set: trichostatin A-7285
